Gene list: MGAT2
Species: Homo sapiens
Database: Harmonizome dataset LINCS L1000 CMAP CRISPR Knockout Consensus Signatures
Description: mannosyl (alpha-1,6-)-glycoprotein beta-1,2-N-acetylglucosaminyltransferase. The product of this gene is a Golgi enzyme catalyzing an essential step in the conversion of oligomannose to complex N-glycans. The enzyme has the typical glycosyltransferase domains: a short N-terminal cytoplasmic domain, a hydrophobic non-cleavable signal-anchor domain, and a C-terminal catalytic domain. Mutations in this gene may lead to carbohydrate-deficient glycoprotein syndrome, type II. The coding region of this gene is intronless. Transcript variants with a spliced 5' UTR may exist, but their biological validity has not been determined. [provided by RefSeq, Jul 2008] (NCBI Entrez Gene Database, 4247)
Link: https://ncbi.nlm.nih.gov/gene/4247
Set type: gene perturbation
Association: gene-gene associations by differential expression of gene A following perturbation of gene B
Measurement: gene expression by L1000 assay

Increased expression (249):
DEFB1, ATF3, CAV2, ALOX5, G0S2, BIRC3, AKAP12, MAFB, RRAGA, LEF1, CXCL8, SERPINB2, H2BC5, CAV1, AKR1B10, ANXA1, UCHL1, IFI44L, KYNU, ADM, COL15A1, TNFSF10, CYP1B1, TNFAIP2, FZD6,
SLPI, CP, CCL20, DNAJA3, HSPA12A, ALDH1A3, MAL, OPN3, IRS2, IGFBP5, GNAI1, CSTA, DMTF1, ROBO1, RRAGD, C7, SFRP1, TMEM45A, H2AC6, NRN1, SORD, TSPAN7, RND3, ARHGAP29, S100A9,
CITED2, RIPK2, NCF2, CDKN1A, DDIT3, ST3GAL6, CXCL10, ERAP2, CEBPB, S100A8, MT2A, IFI16, SCD5, ANK2, KRT17, C14orf132, RALB, BAMBI, INHBB, KRT23, DCT, SSBP2, IFI44, SCPEP1, FCN1,
MX1, CYBB, AOX1, PAN2, GPM6B, CSRP2, KRT81, LPAR6, IFI27, GAS7, PEG10, IFI6, MAGEA3, MPDZ, MNDA, MAP1LC3B, CFI, ATP6V1D, GBP2, GATM, KIF5C, CYP4B1, KMO, FLRT3, TACSTD2,
RPS4Y1, SELL, SLC19A2, CLEC2B, RABGGTB, SERPINB9, GBP1, CADM1, HSPA1A, S100A7, PRAME, LCP1, OPHN1, AHNAK, ATP2B4, RARRES1, GCH1, MXI1, KDM5D, CHAC1, HSPA6, SLC16A1, TUBB2A, SERINC5, CNN3,
KLK8, DMXL2, SLC2A1, EGR3, PLK2, MME, ANXA3, IFRD1, PALMD, ID4, SERPINA5, H1-2, ITGAM, INHBE, NID1, MYOF, CHST15, PMAIP1, RNF167, VCAN, FHIT, ACKR3, CX3CR1, SCEL, BEX1,
CMAHP, FXYD3, MARCKS, C5AR1, KRT15, HMOX1, ACSL1, TAF1D, PTGER4, PSAP, EIF1AY, FCGR2B, RNASET2, ARG1, SNHG32, COL5A2, SLC39A14, CSRP1, FOSB, MT1X, SNAI2, LCN2, PMEL, IGF2BP3, TWIST1,
EGR1, HTR2B, DDX11, HSPH1, MACIR, CRISP3, PLOD2, CAST, IER5, TRIM22, NCOA3, MYO1C, FGF13, MPPED2, NAV3, CD200, EGR2, SMS, ADGRG2, MYH10, ENTPD1, DNAJA1, ASAP1, OGA, PLA1A,
FHL2, CDC42SE1, HK3, MUC16, PRKCD, CD55, NIBAN1, MCM2, ZMAT3, COL14A1, OAS1, BTN3A2, EGFL6, LIF, KRT10, PCDH9, CSAD, TYR, AMOTL2, AIM2, FGG, F5, NRCAM, DCBLD2, CYP1A1,
IRF1, LAMA4, ADH1B, GPRC5B, L1CAM, IRS1, RSRP1, CCNA1, TUBB2B, LGALS3BP, CD14, BCL2A1, DCN, MDM2, SAT1, NCAM1, H2BC12, STOM, GADD45A, KLK7, RNF144A, LYST, ME2, APOL2

Decreased expression (250):
MAP7, CXCL14, SPRED2, DACH1, AKAP8, CTSZ, SDC2, KRT20, STXBP2, TSPAN13, AMDHD2, CACNA2D2, SPINT2, SIRT3, SMC1A, FGFR3, LPCAT1, PCSK1, CALR, MXRA7, MUC2, HOPX, TFF1, SEL1L3, SPINK4,
TIMM22, NNMT, AGR2, TXNDC9, OLFM4, SPINK2, SFTPB, PHACTR2, KRT18, CHIC2, ELN, COMP, MFAP2, NRGN, AKR7A2, REG1B, ENPP2, CD320, CGA, TFF3, DENND1B, CLCA1, SI, FST, IMPA2,
DAB2, SUMO3, NINJ2, MYBL2, MBOAT7, GFAP, MBL2, TNNT1, MMP3, NPEPL1, MALL, NKX2-1, DEFA5, FOXM1, LGALS1, BSG, BIRC5, KCNE4, CDC20, MEP1A, CEACAM5, GCG, BAX, PPP1R14B, TPM2,
POLE2, TRIP13, ACSL5, SLC38A1, SMYD3, TWF2, PRDX2, SLC26A3, PLK1, ISYNA1, RFTN1, HMGB3, SFTPA2, TSPAN4, VIL1, ACE2, CHGB, AURKB, PPP1CA, PTGIS, SNCA, SIGIRR, BAD, PMP22, LGALS4,
ENG, TBCD, TXNIP, SNRPB, SERPINI1, TNNI2, ESR1, SLC2A4RG, TMEM160, STAT3, MLLT3, MMRN1, SRC, LMNB2, DLGAP5, SCAF11, RBM3, IFITM2, CRYM, INSIG1, ASCL1, FABP1, AQP4, EEF1A2, ZG16,
DMBT1, DEFA6, DHRS11, PCSK1N, ABCB1, ACTN4, ABHD14A, FBLN5, TNNC1, EPS8L2, ZNF544, RPS6KA1, GTSE1, AQP1, UBE2S, AK1, MNAT1, SLC27A2, LRP5, IFITM1, PTMS, PAFAH1B3, PDGFRA, FASN, VAMP8,
DDX39A, NPR3, SIVA1, TMEM38B, RETREG1, TACC3, SERPINF1, MYL1, INSM1, COPE, KRT19, HIP1, CNOT3, TRIM28, PAX6, UGT2B17, IRX5, MYH11, LAMP5, RNASE1, TPI1, NPM3, GMDS, TPH1, UBE2M,
PAK1, LSM4, KCNJ15, CPB1, RNASEH2A, TM4SF20, CDCA3, NOX1, NAT1, RUVBL1, SLCO4A1, FBN2, MAP3K5, CDCA4, HBS1L, THOC6, TPM4, CD8A, ST6GALNAC4, MACROD1, SF3A2, DLK1, NUCB1, COL2A1, CENPBD2P,
CLDN3, ADGRE2, PKM, TNNI1, ANPEP, SMAD7, DCAF10, TK1, LIG1, SFTPD, ASF1B, CNOT7, PTK7, AUTS2, GALNT10, TIMP3, GADD45GIP1, ELMO3, MYL5, ENC1, PENK, MCM6, LPAR1, TUBB4B, AKR1C3,
CIT, FKBP8, TGFB1, SUB1, INHBA, GRK2, TSEN34, DCAF15, PPP1CB, ANKRD40CL, RABAC1, SNRPG, TCF4, PNKP, PKN1, REG3A, XAB2, SKP2, MAZ, NT5DC2, PMF1, OTULINL, TTC38, AQP3, MYB
